# CPC003 PC3 24H-hinokitiol-10.0

Organism: Homo sapiens
Source: Enrichr library LINCS L1000 Chem Pert
Set type: genes differentially expressed after treatment with a drug or compound
Resource: https://clue.io/

Up-regulated or higher (95):
- AAK1 (AP2 associated kinase 1)
- AASS (aminoadipate-semialdehyde synthase)
- ABCA4 (ATP binding cassette subfamily A member 4)
- ABCA5 (ATP binding cassette subfamily A member 5)
- ABI2 (abl interactor 2)
- ABI3BP (ABI family member 3 binding protein)
- ACTB (actin beta)
- ACVR1 (activin A receptor type 1)
- ADCK2 (aarF domain containing kinase 2)
- ADCYAP1 (adenylate cyclase activating polypeptide 1)
- ADGRE5 (adhesion G protein-coupled receptor E5)
- ADH5 (alcohol dehydrogenase 5 (class III), chi polypeptide)
- AK2 (adenylate kinase 2)
- AKR1B1 (aldo-keto reductase family 1 member B)
- AMDHD2 (amidohydrolase domain containing 2)
- ANK1 (ankyrin 1)
- APLNR (apelin receptor)
- APOE (apolipoprotein E)
- ATP6V0A1 (ATPase H+ transporting V0 subunit a1)
- BAP1 (BRCA1 associated deubiquitinase 1)
- BDH2 (3-hydroxybutyrate dehydrogenase 2)
- BICD2 (BICD cargo adaptor 2)
- BTD (biotinidase)
- CACNA1D (calcium voltage-gated channel subunit alpha1 D)
- CASP1 (caspase 1)
- CCR9 (C-C motif chemokine receptor 9)
- CD4 (CD4 molecule)
- CDC42EP1 (CDC42 effector protein 1)
- CEP76 (centrosomal protein 76)
- CETN1 (centrin 1)
- CFH (complement factor H)
- CILP (cartilage intermediate layer protein)
- CLCN7 (Cl-/H+ antiporter 7)
- CNPPD1 (cyclin Pas1/PHO80 domain containing 1)
- COCH (cochlin)
- COLGALT2 (collagen beta(1-O)galactosyltransferase 2)
- CORO1A (coronin 1A)
- CPD (carboxypeptidase D)
- CRH (corticotropin releasing hormone)
- CTDSPL (CTD small phosphatase like)
- CTRB2 (chymotrypsinogen B2)
- CYP2R1 (cytochrome P450 family 2 subfamily R member 1)
- DDX28 (DEAD-box helicase 28)
- DSG2 (desmoglein 2)
- DST (dystonin)
- DTWD1 (DTW motif tRNA-uridine aminocarboxypropyltransferase 1)
- EPHX2 (epoxide hydrolase 2)
- EPOR (erythropoietin receptor)
- ERAL1 (Era like 12S mitochondrial rRNA chaperone 1)
- ESR1 (estrogen receptor 1)
- ETHE1 (ETHE1 persulfide dioxygenase)
- FAIM (Fas apoptotic inhibitory molecule)
- FBXL6 (F-box and leucine rich repeat protein 6)
- GADD45B (growth arrest and DNA damage inducible beta)
- GHR (growth hormone receptor)
- GPR107 (G protein-coupled receptor 107)
- GRID2 (glutamate ionotropic receptor delta type subunit 2)
- GRK6 (G protein-coupled receptor kinase 6)
- GRN (granulin precursor)
- GTF2H3 (general transcription factor IIH subunit 3)
- HAX1 (HCLS1 associated protein X-1)
- HIC2 (HIC ZBTB transcriptional repressor 2)
- HNRNPAB (heterogeneous nuclear ribonucleoprotein A/B)
- HSD17B11 (hydroxysteroid 17-beta dehydrogenase 11)
- IL16 (interleukin 16)
- ITGA4 (integrin subunit alpha 4)
- KLHL21 (kelch like family member 21)
- LAGE3 (L antigen family member 3)
- MAP4K5 (mitogen-activated protein kinase kinase kinase kinase 5)
- MPC2 (mitochondrial pyruvate carrier 2)
- MPIG6B (megakaryocyte and platelet inhibitory receptor G6b)
- NAXD (NAD(P)HX dehydratase)
- NEUROG3 (neurogenin 3)
- NFATC3 (nuclear factor of activated T cells 3)
- NKAPD1 (NKAP domain containing 1)
- NOP14-AS1 (NOP14 antisense RNA 1)
- NOX5 (NADPH oxidase 5)
- PAX4 (paired box 4)
- PKP3 (plakophilin 3)
- PLCE1 (phospholipase C epsilon 1)
- PNOC (prepronociceptin)
- PPIL2 (peptidylprolyl isomerase like 2)
- PPP1R17 (protein phosphatase 1 regulatory subunit 17)
- RAP1GAP (RAP1 GTPase activating protein)
- SDHB (succinate dehydrogenase complex iron sulfur subunit B)
- SLC27A3 (solute carrier family 27 member 3)
- SNCA (synuclein alpha)
- STIMATE (STIM activating enhancer)
- TAF7L (TATA-box binding protein associated factor 7 like)
- TLCD3A (TLC domain containing 3A)
- TM9SF3 (transmembrane 9 superfamily member 3)
- UBE2C (ubiquitin conjugating enzyme E2 C)
- ULK2 (unc-51 like autophagy activating kinase 2)
- VWA7 (von Willebrand factor A domain containing 7)
- ZWINT (ZW10 interacting kinetochore protein)

Down-regulated or lower (35):
- TCEA2 (transcription elongation factor A2)
- NUP133 (nucleoporin 133)
- CAPN2 (calpain 2)
- DAXX (death domain associated protein)
- FHL1 (four and a half LIM domains 1)
- EPRS1 (glutamyl-prolyl-tRNA synthetase 1)
- CD81 (CD81 molecule)
- CABIN1 (calcineurin binding protein 1)
- GNAL (G protein subunit alpha L)
- ABHD2 (abhydrolase domain containing 2, acylglycerol lipase)
- RRS1 (regulator of ribosome synthesis 1)
- TOR1A (torsin family 1 member A)
- FTH1 (ferritin heavy chain 1)
- PRKACA (protein kinase cAMP-activated catalytic subunit alpha)
- GNA15 (G protein subunit alpha 15)
- TSPAN4 (tetraspanin 4)
- ATG2B (autophagy related 2B)
- HDGFL3 (HDGF like 3)
- CLK4 (CDC like kinase 4)
- IL6ST (interleukin 6 cytokine family signal transducer)
- TMEM242 (transmembrane protein 242)
- EVX1 (even-skipped homeobox 1)
- DPP6 (dipeptidyl peptidase like 6)
- FLNB (filamin B)
- GAD1 (glutamate decarboxylase 1)
- B4GALT4 (beta-1,4-galactosyltransferase 4)
- SATB1 (SATB homeobox 1)
- TRIB1 (tribbles pseudokinase 1)
- DNAJC4 (DnaJ heat shock protein family (Hsp40) member C4)
- DTNA (dystrobrevin alpha)
- SHLD2 (shieldin complex subunit 2)
- BMP1 (bone morphogenetic protein 1)
- ARNT (aryl hydrocarbon receptor nuclear translocator)
- DGKA (diacylglycerol kinase alpha)
- OXCT1 (3-oxoacid CoA-transferase 1)
